Organism: Homo sapiens
Source: Enrichr library Disease Perturbations from GEO
Set type: genes differentially expressed in disease samples or models against controls
Resource: http://www.ncbi.nlm.nih.gov/geo/

Up-regulated or higher (145):
- MCM6 (minichromosome maintenance complex component 6)
- ATP8B4 (ATPase phospholipid transporting 8B4 (putative))
- IGF2BP2 (insulin like growth factor 2 mRNA binding protein 2)
- NUSAP1 (nucleolar and spindle associated protein 1)
- P2RX4 (purinergic receptor P2X 4)
- TNS3 (tensin 3)
- CCNB2 (cyclin B2)
- CD34 (CD34 molecule)
- MPDU1 (mannose-P-dolichol utilization defect 1)
- PRC1 (protein regulator of cytokinesis 1)
- DDX3Y (DEAD-box helicase 3 Y-linked)
- TFEC (transcription factor EC)
- COX20 (cytochrome c oxidase assembly factor COX20)
- DEPTOR (DEP domain containing MTOR interacting protein)
- H2AC19 (H2A clustered histone 19)
- CAPG (capping actin protein, gelsolin like)
- ANKRD28 (ankyrin repeat domain 28)
- LGALS3BP (galectin 3 binding protein)
- CCDC6 (coiled-coil domain containing 6)
- NREP (neuronal regeneration related protein)
- RGCC (regulator of cell cycle)
- PNO1 (partner of NOB1 homolog)
- ARL4A (ARF like GTPase 4A)
- HOXA10 (homeobox A10)
- PNP (purine nucleoside phosphorylase)
- LDHA (lactate dehydrogenase A)
- HPRT1 (hypoxanthine phosphoribosyltransferase 1)
- CSRP1 (cysteine and glycine rich protein 1)
- STT3A (STT3 oligosaccharyltransferase complex catalytic subunit A)
- PRMT1 (protein arginine methyltransferase 1)
- NET1 (neuroepithelial cell transforming 1)
- C1QA (complement C1q A chain)
- IGHG2 (immunoglobulin heavy constant gamma 2 (G2m marker))
- PRDX4 (peroxiredoxin 4)
- TP53I3 (tumor protein p53 inducible protein 3)
- WASF1 (WASP family member 1)
- NME1 (NME/NM23 nucleoside diphosphate kinase 1)
- NRIP1 (nuclear receptor interacting protein 1)
- CYBA (cytochrome b-245 alpha chain)
- CKAP2 (cytoskeleton associated protein 2)
- TCTN2 (tectonic family member 2)
- SCHIP1 (schwannomin interacting protein 1)
- ZWINT (ZW10 interacting kinetochore protein)
- SYPL1 (synaptophysin like 1)
- DPYSL2 (dihydropyrimidinase like 2)
- CENPU (centromere protein U)
- CDK4 (cyclin dependent kinase 4)
- TECR (trans-2,3-enoyl-CoA reductase)
- CTSL (cathepsin L)
- PPIB (peptidylprolyl isomerase B)
- H2BC8 (H2B clustered histone 8)
- AZU1 (azurocidin 1)
- CRIP1 (cysteine rich protein 1)
- LGALS2 (galectin 2)
- H2BC21 (H2B clustered histone 21)
- GGT1 (gamma-glutamyltransferase 1)
- DRAM1 (DNA damage regulated autophagy modulator 1)
- PCLAF (PCNA clamp associated factor)
- NRIP3 (nuclear receptor interacting protein 3)
- CD180 (CD180 molecule)
- PSMC3 (proteasome 26S subunit, ATPase 3)
- MEST (mesoderm specific transcript)
- RCN1 (reticulocalbin 1)
- RRAS (RAS related)
- RRM2 (ribonucleotide reductase regulatory subunit M2)
- PTGER2 (prostaglandin E receptor 2)
- RPS4Y1 (ribosomal protein S4 Y-linked 1)
- TYMS (thymidylate synthetase)
- FLT3 (fms related receptor tyrosine kinase 3)
- PHYH (phytanoyl-CoA 2-hydroxylase)
- MYB (MYB proto-oncogene, transcription factor)
- HOXA9 (homeobox A9)
- CTSG (cathepsin G)
- LMNA (lamin A/C)
- PTX3 (pentraxin 3)
- ZBTB43 (zinc finger and BTB domain containing 43)
- BZW2 (basic leucine zipper and W2 domains 2)
- PROM1 (prominin 1)
- IL18 (interleukin 18)
- AHR (aryl hydrocarbon receptor)
- ADORA2B (adenosine A2b receptor)
- CKS2 (CDC28 protein kinase regulatory subunit 2)
- NME1-NME2 (NME1-NME2 readthrough)
- NUDT1 (nudix hydrolase 1)
- EPS8 (EGFR pathway substrate 8, signaling adaptor)
- H4C3 (H4 clustered histone 3)
- SLC26A2 (solute carrier family 26 member 2)
- CLEC11A (C-type lectin domain containing 11A)
- LY86 (lymphocyte antigen 86)
- MAFB (MAF bZIP transcription factor B)
- NUTF2 (nuclear transport factor 2)
- BTBD3 (BTB domain containing 3)
- FUT4 (fucosyltransferase 4)
- ENO1 (enolase 1)
- RNASE2CP (ribonuclease A family member 2C, pseudogene)
- KIT (KIT proto-oncogene, receptor tyrosine kinase)
- GNA15 (G protein subunit alpha 15)
- C1orf54 (chromosome 1 open reading frame 54)
- FABP5 (fatty acid binding protein 5)
- IMPDH2 (inosine monophosphate dehydrogenase 2)
- SPINK2 (serine peptidase inhibitor Kazal type 2)
- MS4A4A (membrane spanning 4-domains A4A)
- FOSB (FosB proto-oncogene, AP-1 transcription factor subunit)
- TIMM13 (translocase of inner mitochondrial membrane 13)
- BAALC (BAALC binder of MAP3K1 and KLF4)
- IGFBP7 (insulin like growth factor binding protein 7)
- HSPB1 (heat shock protein family B (small) member 1)
- LGALS1 (galectin 1)
- AHCY (adenosylhomocysteinase)
- FAM30A (family with sequence similarity 30 member A)
- SMYD3 (SET and MYND domain containing 3)
- JUN (Jun proto-oncogene, AP-1 transcription factor subunit)
- SEH1L (SEH1 like nucleoporin)
- C2 (complement C2)
- VAMP8 (vesicle associated membrane protein 8)
- EGR1 (early growth response 1)
- BSG (basigin (Ok blood group))
- DAD1 (defender against cell death 1)
- MYL6B (myosin light chain 6B)
- HACD3 (3-hydroxyacyl-CoA dehydratase 3)
- JUND (JunD proto-oncogene, AP-1 transcription factor subunit)
- HOXA5 (homeobox A5)
- DUSP10 (dual specificity phosphatase 10)
- HOMER3 (homer scaffold protein 3)
- ATF3 (activating transcription factor 3)
- SERPINB2 (serpin family B member 2)
- SLC39A8 (solute carrier family 39 member 8)
- RAB13 (RAB13, member RAS oncogene family)
- KDM5D (lysine demethylase 5D)
- CTSD (cathepsin D)
- MPO (myeloperoxidase)
- BANF1 (barrier to autointegration nuclear assembly factor 1)
- TCN2 (transcobalamin 2)
- EMP1 (epithelial membrane protein 1)
- DNTT (DNA nucleotidylexotransferase)
- TUBB6 (tubulin beta 6 class V)
- PLD3 (phospholipase D family member 3)
- ATP1B1 (ATPase Na+/K+ transporting subunit beta 1)
- MAT2A (methionine adenosyltransferase 2A)
- GCNT1 (glucosaminyl (N-acetyl) transferase 1)
- MAPK6 (mitogen-activated protein kinase 6)
- GPX1 (glutathione peroxidase 1)
- BAHCC1 (BAH domain and coiled-coil containing 1)
- CCL23 (C-C motif chemokine ligand 23)
- PPA1 (inorganic pyrophosphatase 1)

Down-regulated or lower (455):
TDP2, SIPA1L1, DYSF, SIK1, TMEM140, PIGB, KLRB1, PSMB9, ZNF281, DEFA4, GCA, TREM1, IL18R1, ZNF586, NQO2, VCPIP1, H3C10, ACP3, MPHOSPH8, PIM2, CBX7, BEX3, CXCR1, STEAP4, MAK,
IL4R, CDC25B, ADAT1, XPO6, PACSIN2, LIN7A, OSBPL2, NADK, IL32, AQP9, MCTP2, P2RY13, KIAA0040, CA2, ADAR, CASP5, TREML2, TBX21, ZNF652, TGFBR3, PID1, GZMM, CTBS, ARAP3, RNF13,
SUSD6, HAL, CLEC4A, SEC14L1, NCF1C, PLEKHA1, ZDHHC18, BTN3A3, MMP25, BASP1, LILRB1, DPEP2, IRS2, GK3, TRAC, PDCD4-AS1, PTPN4, IGF2R, CASP4, FPR2, MMP9, MPPE1, GZMK, CEACAM1, BTNL8,
NCF4, PSD4, GNLY, PPCDC, PHC2, TCF7, C1RL, BTN3A1, RTN1, MSL1, RHOH, MMD, ORM1, ST6GALNAC2, PRF1, CSF2RB, FRAT1, IL2RB, GOLGA8B, TUBB1, NCOA1, CLEC4E, CLP1, ANXA3, GPR171,
NINJ1, CCR7, LPIN2, CEP63, TM6SF1, CPVL, LCN2, WWC3, FCGR3B, RNF19B, FOLR3, SLC38A1, B4GALT5, AOC3, CPPED1, PAK1, SORL1, CD160, CCNJL, TRAF5, TLR8, SIGLEC5, C5AR1, BANP, NRBF2,
PVRIG, N4BP1, PILRA, SPARC, HOPX, ANPEP, STAT3, IFI44L, F5, PF4, RIGI, LILRB2, DPEP3, IFIT2, ARG1, ITM2A, ST8SIA4, TLR1, LBH, LTF, LTB, MAST3, ITK, SGK1, CREB5,
ISG15, CHST7, TRBC1, RNF24, CAMK2G, JPT1, APPL2, RALBP1, ZNF200, ADM, FAS, ZAP70, TZMP1, ARHGAP26, HPSE, SP140, BANK1, KIF21B, S100P, TLE3, SPON2, IL18RAP, ADGRE2, WIPF1, ZNF324,
CST7, THBD, MLH3, PELI1, CHST15, ACTN1, CD27, KCNJ15, ERV3-2, PDE4B, CD59, ARHGAP25, MAL, RGS2, CEACAM3, OAZ2, CAMK1D, SVIL, HERC5, PTGS2, TNFSF14, MEGF9, TARP, IPCEF1, CRISPLD2,
ADAM8, ADGRE3, ZNF274, POU2AF1, RIPOR2, MAP3K7CL, LSP1, LOC254896, DENND3, SCRN1, AREL1, LOC728392, BTN2A1, UBR2, ULK1, MME, SLC22A4, BAZ1A, SNRK, WLS, GZMH, VPS9D1, CD79A, IRF2, CA4,
FAM8A1, TGFBI, KRT23, LILRA1, NCF1, SLC12A6, KLRK1, MYLK, MXD1, IL7R, STAT4, PISD, IFITM2, IRAG2, IL1R2, CDKN1C, BCL2A1, CYFIP2, CXCL8, FNIP1, EGLN1, SLC25A37, DEFA3, TUBA4A, PI3,
ALDH1A1, WDFY3, CAVIN2, GIMAP4, CD247, MOSPD2, LPAR2, MX1, SELL, SMCHD1, VNN2, CD8A, ALOX5AP, WBP2, GPR65, OSER1, H2AC6, TXK, APOBR, AKTIP, NEK7, LCK, NINJ2, TLR2, XIST,
IFITM1, FCMR, NUAK2, CYP4F3, TPST1, TECPR2, UBXN2B, IL6R, STX3, VNN3P, XCL2, APOBEC3A, CEACAM8, NCF2, DOCK4, CSF3R, FGL2, CAMP, HCAR3, SEMA4D, FFAR2, CD46, BMAL1, BEST1, MYBL1,
TIAM1, KIF13A, ARHGEF40, CYP4F2, ZFYVE16, RARA, REPS2, S100A12, SERPING1, CLC, PGGHG, C8ORF60, CEBPB, DAPK2, PPBP, HCK, FPR1, DHTKD1, CKAP4, IFIT1, MAP2K4, CDA, DPP8, LRP10, AUTS2,
MAP3K3, TGFBR2, SLPI, ADGRG3, RPS6KA5, PTAFR, HBA1, NOTCH1, MX2, FCGR2A, OGFRL1, RAB20, LIMK2, IGSF6, TLR4, MANSC1, PIK3CD, GZMB, IFRD1, ICAM3, PLBD1, MYL9, ATG2A, FRAT2, TAP1,
ABHD5, GBP1, GZMA, CCN3, PF4V1, NFE2, BCL11B, PPP4R1, NPL, MSRB1, IFIT3, RBM47, KLRD1, SLC25A44, RESF1, FCGR3A, FAM53C, KLRC1, HSPA6, TCL1A, IFITM3, CTSW, HCP5, RAF1, NELL2,
MGAM, F2RL1, CSGALNACT1, SYNE2, SOD2, SP110, CXCR2, RUBCNL, NCK2, TNFSF10, KIAA0513, ASAP1, PADI2, TRDV3, TMCC1, ITGAX, AGO4, NEDD9, MPZL1, TMEM204, PGLYRP1, STAT1, PLXNC1, ALDH2, CSAD,
LITAF, TUT7, GNG11, KLRF1, DENND2D, ISG20, GNG10, GMCL1, RSAD2, EVL, TNFAIP6, HBB, CHI3L1, PRKD2, AOC2, GBP2, KCNJ2, GRK5, IRF1, CXCL1, GK, COL18A1, MKNK2, QPCT, CD3D,
ERGIC2, TNFRSF10C, MNDA, SKAP2, PSTPIP1, ALPL, G0S2, CEMIP2, MS4A1, LILRA3, CCR3, P2RY14, TRMT2B, CCL5, NIBAN1, APMAP, TMEM131L, ADGRE5, AMPD2, PXN, TLN1, TRANK1, TSEN34, IL13RA1, NLRP1,
SECTM1, ADAM19, ZHX2, NAMPT, RASGRP1

Gene list: acute myeloid leukemia DOID-9119 human GSE9476 sample 783
Study: GSE9476
